Organism: Homo sapiens
Source: Enrichr library LINCS L1000 Chem Pert
Set type: genes differentially expressed after treatment with a drug or compound
Resource: https://clue.io/

Up-regulated or higher (53):
ADD3, ALDH5A1, ANKRD36B, ANXA1, ASPH, ATF3, BCHE, BHLHE40, CCL20, CCN1, CCN2, CKB, CSRP2, CSTA, CYBB, ECM1, F3, FBN2, FOLR1, FOSL1, FOXO4, FRY, GPNMB, HLA-DPA1, HLA-DPB1,
ID4, IFITM1, IFITM3, IGFBP7, LDHB, MAOA, MET, MN1, MSN, PHLDA1, POSTN, PSMB8, PTGS1, RABGAP1L, RGS1, RHOV, SLC4A4, SPRY2, STC1, TFPI2, TIMP3, TRA2A, TSPAN1, TSPAN12, UQCR11,
WLS, WT1, ZDHHC11

Down-regulated or lower (35):
LXN, FABP7, NRIP1, IGF1R, TFF1, S100A7, KRT14, NET1, KLHL21, GSPT2, CRK, TSPAN8, LTF, SFN, IGFBP4, ZFP36L2, HSPA1A, NPY1R, TIMM9, LITAF, YWHAE, FKBP14, CYP1B1, PCM1, PCNA,
USP7, TFAP2C, DNAJB1, OPN3, TUBD1, ARMCX2, BASP1, SCYL3, XBP1, SERPINB5

Set: LJP006 MCF7 24H-CGP-60474-0.12
